Set: ethisterone-3975
Species: Homo sapiens
Database: Harmonizome dataset CMAP Signatures of Differentially Expressed Genes for Small Molecules
Set type: small molecule perturbation
Association: gene-small molecule associations by differential expression of gene following small molecule perturbation
Measurement: gene expression by microarray

Increased expression (98):
- AAGAB (alpha and gamma adaptin binding protein)
- ADAM22 (ADAM metallopeptidase domain 22)
- ADGB (androglobin)
- ADGRA2 (adhesion G protein-coupled receptor A2)
- ANKRD7 (ankyrin repeat domain 7)
- ARTN (artemin)
- BMP1 (bone morphogenetic protein 1)
- CACNB1 (calcium voltage-gated channel auxiliary subunit beta 1)
- CAMK2B (calcium/calmodulin dependent protein kinase II beta)
- CD101 (CD101 molecule)
- CD74 (CD74 molecule)
- CDH2 (cadherin 2)
- CDK19 (cyclin dependent kinase 19)
- CDKL1 (cyclin dependent kinase like 1)
- CEACAM3 (CEA cell adhesion molecule 3)
- COL14A1 (collagen type XIV alpha 1 chain)
- CORO2B (coronin 2B)
- CRHR2 (corticotropin releasing hormone receptor 2)
- CST4 (cystatin S)
- CTSZ (cathepsin Z)
- CXCL8 (C-X-C motif chemokine ligand 8)
- DDX28 (DEAD-box helicase 28)
- DHRS12 (dehydrogenase/reductase 12)
- DIO2 (iodothyronine deiodinase 2)
- DRD2 (dopamine receptor D2)
- EDDM3A (epididymal protein 3A)
- ELL2 (elongation factor for RNA polymerase II 2)
- ELOA2 (elongin A2)
- EPM2A (EPM2A glucan phosphatase, laforin)
- EXPH5 (exophilin 5)
- FGF22 (fibroblast growth factor 22)
- FGF6 (fibroblast growth factor 6)
- FOXE1 (forkhead box E1)
- FRS3 (fibroblast growth factor receptor substrate 3)
- GJD2 (gap junction protein delta 2)
- GRK5 (G protein-coupled receptor kinase 5)
- HAMP (hepcidin antimicrobial peptide)
- HLA-DPA1 (major histocompatibility complex, class II, DP alpha 1)
- IGHA1 (immunoglobulin heavy constant alpha 1)
- KANK3 (KN motif and ankyrin repeat domains 3)
- KCNK10 (potassium two pore domain channel subfamily K member 10)
- KCNN1 (potassium calcium-activated channel subfamily N member 1)
- KIAA0509
- LEF1 (lymphoid enhancer binding factor 1)
- LIME1 (Lck interacting transmembrane adaptor 1)
- LINC02249 (long independently transcribed non-coding RNA 2249)
- LOC100131510
- LPAR3 (lysophosphatidic acid receptor 3)
- LTB4R (leukotriene B4 receptor)
- LYVE1 (lymphatic vessel endothelial hyaluronan receptor 1)
- MEF2D (myocyte enhancer factor 2D)
- MPO (myeloperoxidase)
- MUC6 (mucin 6, oligomeric mucus/gel-forming (gene/pseudogene))
- NAG18
- NFATC1 (nuclear factor of activated T cells 1)
- NKX2-1 (NK2 homeobox 1)
- NR2E3 (nuclear receptor subfamily 2 group E member 3)
- NUDCD3 (NudC domain containing 3)
- OBSCN (obscurin, cytoskeletal calmodulin and titin-interacting RhoGEF)
- PALM (paralemmin)
- PCDH11X (protocadherin 11 X-linked)
- PDE6B (phosphodiesterase 6B)
- PDGFB (platelet derived growth factor subunit B)
- PLEKHG3 (pleckstrin homology and RhoGEF domain containing G3)
- PLG (plasminogen)
- PLK3 (polo like kinase 3)
- PPP2CB (protein phosphatase 2 catalytic subunit beta)
- PRELP (proline and arginine rich end leucine rich repeat protein)
- RERE (arginine-glutamic acid dipeptide repeats)
- RGCC (regulator of cell cycle)
- S100A7 (S100 calcium binding protein A7)
- S100A8 (S100 calcium binding protein A8)
- SAMD9 (sterile alpha motif domain containing 9)
- SBNO2 (strawberry notch homolog 2)
- SCN10A (sodium voltage-gated channel alpha subunit 10)
- SCNN1B (sodium channel epithelial 1 subunit beta)
- SERHL2 (serine hydrolase like 2)
- SIRPB1 (signal regulatory protein beta 1)
- SLC22A1 (solute carrier family 22 member 1)
- SPTLC3 (serine palmitoyltransferase long chain base subunit 3)
- SSX1 (SSX family member 1)
- ST8SIA3 (ST8 alpha-N-acetyl-neuraminide alpha-2,8-sialyltransferase 3)
- TBKBP1 (TBK1 binding protein 1)
- TDRD12 (tudor domain containing 12)
- TEF (TEF transcription factor, PAR bZIP family member)
- TIGD6 (tigger transposable element derived 6)
- TJAP1 (tight junction associated protein 1)
- TRAPPC9 (trafficking protein particle complex subunit 9)
- TRMT9B (tRNA methyltransferase 9B (putative))
- TTLL5 (tubulin tyrosine ligase like 5)
- URB1 (URB1 ribosome biogenesis factor)
- VCX2 (variable charge X-linked 2)
- VPREB3 (V-set pre-B cell surrogate light chain 3)
- WHRN (whirlin)
- WSCD1 (WSC domain sialate O sulfotransferase 1)
- ZNF223 (zinc finger protein 223)
- ZNF235 (zinc finger protein 235)
- ZNF391 (zinc finger protein 391)

Decreased expression (99):
- IFI6 (interferon alpha inducible protein 6)
- DOC2A (double C2 domain alpha)
- GPRC5D (G protein-coupled receptor class C group 5 member D)
- CYP1A1 (cytochrome P450 family 1 subfamily A member 1)
- ZBTB22 (zinc finger and BTB domain containing 22)
- PROCR (protein C receptor)
- PYHIN1 (pyrin and HIN domain family member 1)
- SPRY1 (sprouty RTK signaling antagonist 1)
- CDK6 (cyclin dependent kinase 6)
- PLEKHA2 (pleckstrin homology domain containing A2)
- ANXA2P1 (annexin A2 pseudogene 1)
- ITIH2 (inter-alpha-trypsin inhibitor heavy chain 2)
- LRRC37A3 (leucine rich repeat containing 37 member A3)
- A2M (alpha-2-macroglobulin)
- CALML5 (calmodulin like 5)
- FAM110B (family with sequence similarity 110 member B)
- FKBP1B (FKBP prolyl isomerase 1B)
- BMP4 (bone morphogenetic protein 4)
- RPL13P5 (ribosomal protein L13 pseudogene 5)
- ZIC3 (Zic family zinc finger 3)
- IFIT1 (interferon induced protein with tetratricopeptide repeats 1)
- CEND1 (cell cycle exit and neuronal differentiation 1)
- AP1S1 (adaptor related protein complex 1 subunit sigma 1)
- DLL3 (delta like canonical Notch ligand 3)
- SLC16A4 (solute carrier family 16 member 4)
- CEP295 (centrosomal protein 295)
- C10orf95 (chromosome 10 open reading frame 95)
- CRMP1 (collapsin response mediator protein 1)
- AFAP1 (actin filament associated protein 1)
- TMEM209 (transmembrane protein 209)
- TMEM242 (transmembrane protein 242)
- ZNF639 (zinc finger protein 639)
- ODAD2 (outer dynein arm docking complex subunit 2)
- CLEC4E (C-type lectin domain family 4 member E)
- PLAC4 (placenta associated 4)
- IRF6 (interferon regulatory factor 6)
- BMP8B (bone morphogenetic protein 8b)
- MRPL52 (mitochondrial ribosomal protein L52)
- ATP6V0A4 (ATPase H+ transporting V0 subunit a4)
- LOC390998
- FMOD (fibromodulin)
- EDN1 (endothelin 1)
- MX2 (MX dynamin like GTPase 2)
- GLB1L (galactosidase beta 1 like)
- OR1D2 (olfactory receptor family 1 subfamily D member 2)
- KIT (KIT proto-oncogene, receptor tyrosine kinase)
- NSUN6 (NOP2/Sun RNA methyltransferase 6)
- C8orf44 (chromosome 8 putative open reading frame 44)
- KLHL25 (kelch like family member 25)
- KLF7 (KLF transcription factor 7)
- H2BC14 (H2B clustered histone 14)
- LMO7 (LIM domain 7)
- FLJ22184
- SEMA6D (semaphorin 6D)
- HOXC4 (homeobox C4)
- ZNF37BP (zinc finger protein 37B, pseudogene)
- KLF8 (KLF transcription factor 8)
- CFAP44 (cilia and flagella associated protein 44)
- KCNK5 (potassium two pore domain channel subfamily K member 5)
- IFNA17 (interferon alpha 17)
- XDH (xanthine dehydrogenase)
- TMLHE (trimethyllysine hydroxylase, epsilon)
- KIAA0319L (KIAA0319 like)
- SLC7A9 (solute carrier family 7 member 9)
- RAB40C (RAB40C, member RAS oncogene family)
- ACP3 (acid phosphatase 3)
- SPPL2B (signal peptide peptidase like 2B)
- ADM (adrenomedullin)
- HTR1F (5-hydroxytryptamine receptor 1F)
- C1orf159 (chromosome 1 open reading frame 159)
- H2AC16 (H2A clustered histone 16)
- UTRN (utrophin)
- FAM171A1 (family with sequence similarity 171 member A1)
- PAX9 (paired box 9)
- FGD1 (FYVE, RhoGEF and PH domain containing 1)
- PCOTH (prostate and testis expressed opposite C1QTNF9B and MIPEP)
- SLC4A8 (solute carrier family 4 member 8)
- TFF2 (trefoil factor 2)
- SPRR1B (small proline rich protein 1B)
- TSPYL2 (TSPY like 2)
- SLN (sarcolipin)
- CARTPT (CART prepropeptide)
- FAM76A (family with sequence similarity 76 member A)
- CCNK (cyclin K)
- DGAT1 (diacylglycerol O-acyltransferase 1)
- DPY19L1P1 (DPY19L1 pseudogene 1)
- OCA2 (OCA2 melanosomal transmembrane protein)
- SLC10A1 (solute carrier family 10 member 1)
- LINC03124 (long independently transcribed non-coding RNA 3124)
- OR12D2 (olfactory receptor family 12 subfamily D member 2)
- SLPI (secretory leukocyte peptidase inhibitor)
- RPH3A (rabphilin 3A)
- ITPKB (inositol-trisphosphate 3-kinase B)
- DRD1 (dopamine receptor D1)
- SENP7 (SUMO specific peptidase 7)
- PLEKHA6 (pleckstrin homology domain containing A6)
- KCNQ3 (potassium voltage-gated channel subfamily Q member 3)
- HIRA (histone cell cycle regulator)
- HTR1E (5-hydroxytryptamine receptor 1E)
